# Darunavir

Organism: Homo sapiens
Source: Harmonizome dataset DeepCoverMOA Drug Mechanisms of Action
Set type: drug perturbation
Association: gene-small molecule associations by differential expression of gene following small molecule perturbation
Measurement: protein expression by mass spectrometry

High expression (99):
CEMIP, EHF, PROSER3, MARCHF7, BCORL1, TFR2, CYP24A1, ETAA1, ZNF664, SHANK2, TP73, DST, NUS1, ZBED1, KLHDC10, PHPT1, RNF17, GPBP1, HMCN1, FBXO46, REEP1, AUNIP, LZTS1, RNF111, ARL13B,
RPS19BP1, SHC4, UBN2, LRFN3, MIIP, BACE2, HNRNPK, NLGN2, HINFP, ELK1, STK33, ZNF771, ZNF197, JAK3, CFAP57, ZNF776, TIAM2, TSPAN4, KLHDC8B, SYTL3, SNX10, ASPHD2, MCM8, PRR36, PACRGL,
FURIN, GLI2, ZNF414, H1-2, RBX1, OBSL1, OGG1, EVA1C, GIGYF1, AKIRIN2, BPTF, TMC6, SIVA1, CEBPZOS, SYNGAP1, C1D, VWA1, NAPEPLD, ZNF175, NOP10, ZNF511, SPOP, SPOPL, FCHSD2, LIN37,
AP1S2, TMEM94, SYT7, NEIL1, ZNF624, POLR2K, CCAR2, POLR1H, IQCB1, MID2, RTEL1, TMEM177, RPL37, IQCE, MAP4K4, EREG, KLF16, MMACHC, FLYWCH1, CNTLN, IPMK, CCDC170, CCDC14, CDCA3

Low expression (100):
ARHGAP44, NKD2, SGMS2, KSR2, NGFR, BTBD8, POLR2I, MXRA7, RAP1GAP2, B4GALT2, SZT2, KMT2B, NPHP3, CCDC112, CNST, CYP1A1, TNNC2, TSPAN15, MAGEF1, MRPL50, TRAM2, TIMM8A, ENDOV, HSPG2, TMEM14C,
PGPEP1, TRIM41, ABCB4, BAK1, ATP5PF, NOL3, TFDP2, SET, GCH1, S100A14, DBI, SLC20A2, YAF2, ISL2, TNKS2, ZNF749, LYRM1, PFDN6, QPCTL, CORO2A, FAM241B, UBE2F, LDHD, NDFIP2, TRAF4,
MED22, LRP12, PTPRB, GLRX, TCEA2, DUS4L, NRBP2, FTL, GON7, JUN, TEP1, ZNF317, ACTN4, ADIRF, GALNT10, CD82, TMSB10, PEX19, ATP6V1F, LAMA3, CRELD1, PFDN5, RAB37, GATC, FYRD1,
GEMIN6, NKX2-8, ACTMAP, RGPD8, YBEY, NUCB2, ZBTB5, CHP1, XBP1, TNFRSF21, ATG4A, CLK4, DEAF1, CERCAM, TIMM10B, COX5A, USP53, DOCK3, UBE2E2, PAFAH1B2, MED29, FTH1, IFI30, LZIC, SPRTN

Link: https://pubchem.ncbi.nlm.nih.gov/compound/213039
